Organism: Homo sapiens
Source: Enrichr library LINCS L1000 Chem Pert
Set type: genes differentially expressed after treatment with a drug or compound
Resource: https://clue.io/

Up-regulated or higher (7):
ARID4A, ADRB3, CSGALNACT2, CD59, COQ8A, CDK13, GTSE1

Down-regulated or lower (15):
AAGAB, AFF1, AMDHD2, ANK2, CAPN10, CASP10, CDK1, DBH, DPM3, GOLGA2, ITGA2B, KAT7, NOS3, OPRM1, SLC26A1

Gene list: CPC016 HT29 6H-sp 600125-10.0
